# Tlx3F Sns-Cre Root Ganglion GSE93394 1

Organism: Mus musculus
Source: Enrichr library RNAseq Automatic GEO Signatures Mouse
Set type: genes differentially expressed between conditions of a GEO RNA-seq study

Up-regulated or higher (250):
Abcb8, Dcc, Abcg4, Abhd3, Abl2, AC152063.15, Adam33, Add3, Adgra3, Adgrd1, Agrn, Alg9, Ampd3, Ankrd35, Apeh, Arap2, Arhgef4, Asic1, Asic3, Atp1a1, B630019K06Rik, Bcar1, Begain, Bhlhb9, Brinp3,
Cacna2d2, Cacng2, Cacng8, Cadm2, Calca, Camk2g, Camkv, Cartpt, Ccn4, Cdc42ep5, Cdo1, Chgb, Chodl, Chpt1, Chrm2, Chrm4, Chrna6, Chrnb3, Chst1, Cldn10, Clmp, Clvs1, Clvs2, Cnr1, Cntn1,
Cntn6, Col24a1, Col25a1, Cotl1, Creg2, Crybb2, Csdc2, Csf1, Csmd2, Csmd3, Ctbp2, Cttnbp2, Dab1, Dclk1, Dclk2, Ddah1, Ddit4, Disp3, Dock4, Dusp1, Ecel1, Edn3, Egr2, Emb, Enc1,
Epb41l1, Epha7, Etnppl, Faim2, Fam163a, Fam184a, Fam193b, Fer1l6, Fgf11, Fndc4, Frmd7, Frmpd3, Fstl5, Fxyd7, Gap43, Gfra3, Glud1, Gm28661, Gpr12, Gpr149, Gpr165, Gpr26, Gria2, Grin2d, Grm8,
Grxcr2, Hapln4, Higd1a, Hoxa9, Htra1, Il4ra, Ina, Ing2, Insrr, Islr2, Kcng1, Kcng4, Kcnip1, Kcnj14, Kcnmb2, Kcnq3, Kcnt2, Kcnv1, Kitl, Klrg2, L3mbtl4, Laptm4b, Layn, Leng8, Lgi3,
Lgmn, Lmtk3, Lrrk2, Lynx1, Mafb, Map3k6, Map7d1, Map7d2, Mdga1, Meis1, Meis2, Mgat5b, Mgst3, Mia3, Mknk1, Mme, Mpp2, Mt1, Nefh, Nefl, Nefm, Nell1, Nfasc, Nkain3, Arc,
Notch4, Npffr1, Npffr2, Nptx1, Nsg1, Nt5c2, Ntn5, Ntrk1, Nyap2, Ogdhl, Opcml, Oprl1, Orai2, Osbp2, Paqr7, Pcdh8, Pcna-ps2, Pcp4l1, Pdzrn3, Pear1, Pfkfb3, Pik3r5, Pak1, Plcb1, Plch1,
Plch2, Plekha2, Pmp2, Pnma8a, Pon2, Popdc1, Pou4f3, Ppp1r9a, Prrg3, Prrt3, Ptger1, Ptn, Ptprd, Pvalb, Pxylp1, Racgap1, Ralgps2, Rapgef5, Rasgrf1, Rgs11, Rnf128, Ryr3, Scn10a, Scn4a, Scn5a,
Scrt2, Sema3f, Sema4f, Sez6, Spp1, Sh3bgr, Sh3rf1, Shf, Slc16a2, Slc18a3, Slc23a1, Slc29a4, Slc2a12, Slc2a3, Slc35d3, Slc52a3, Slit2, Smco4, Sptbn5, Sstr1, St3gal1, Steap1, Stk26, Sytl3, Tagln2,
Tbc1d24, Tenm3, Thrsp, Tll1, Tmem100, Tmem132b, Tmem200c, Tmem275, Tnfrsf1a, Tnfsf15, Tns2, Trib1, Trpv1, Tuft1, Unc5c, Vangl1, Vcan, Whrn, Wnk3, Wscd2, Wwc2, Zbtb7b, Zdhhc22, Zfp503, Zmat4

Down-regulated or lower (250):
1700066M21Rik, A230052G05Rik, A3galt2, Acbd4, Acp3, Ada, Adissp, Akap19, Ano3, Anxa11, Anxa5, Apba1, Aqp1, Arap1, Arid3a, Atf5, Atg9a, B3glct, Bcl2l14, Bhlhe41, Bmp8a, Ca10, Cacna1i, Cacng3, Camk2a,
Card10, Carhsp1, Casz1, Cav1, Cbln1, Cd24a, Cd44, Cd47, Cd55, Cd59a, Cd82, Cdhr1, Cdk15, Cds2, Cebpa, Cgref1, Chrna3, Chrna4, Chrnb4, Cmtm8, Cpne2, Cpne3, Ctxn3, Cpn1, Cyp4f39,
Cysltr2, Dapk1, Dapk2, Dcdc2a, Dcx, Deptor, Dgkz, Dnase1l3, Dpp10, Dusp26, Dyrk4, Elapor1, Exoc1l, F2rl2, Frzb, Fxyd2, Fxyd6, Gab1, Gabra1, Gadl1, Gfra2, Gm18349, Gm20708, Gm44821, Gm5734,
GM9818, Gnao1, Gng2, Gpd1l, Gpr139, Gpr35, Grik1, Grk2, Hal, Hoxd11, Hpcal1, Hrh1, Hs3st3a1, Htr4, Icmt, Ikzf1, Il31ra, Insm1, Isl2, Ism1, Kcna4, Kcna5, Kcnd3, Kcnip2, Kcnip4,
Kcnn1, Klf5, Klhl2, Klhl5, Klk5, Lair1, Lbh, Lgi1, Lhfpl2, Lhfpl3, Lig1, Lpar3, Lrrn4, Lxn, Ly86, Lyn, Lypd6b, Mab21l1, Mal2, Mapk4, Mb21d2, Mcfd2, Med10, Mgat4b, Mmp17,
Moxd1, Mpped2, Mpv17l, Mrgpra3, Mrgprb4, Mrgprb5, Mrgprc1-ps, Mrgprd, Mycn, Myo1a, Naip5, Nbea, Neurl1a, Neurog3, Nnat, Nppb, Nps, Npy2r, Nt5e, Nxpe5, Nxph3, Ophn1, Otoa, P2rx2, P2rx3,
Pabir2, Pak4, Paqr5, Parvb, Patj, Pcna, Pcsk9, Pde4c, Phf24, Pkp1, Plaur, Plcb3, Plppr4, Plxnc1, Poglut3, Pou4f2, Ppp1r1a, Prkcd, Prkcq, Pstpip2, Ptafr, Pten, Ptgdr, Ptma, Ptprg,
Ptprk, Rab15, Rarg, Rarres1, Rasl10a, Rffl, Rgs4, Rgs8, Rnasel, Rnf112, Rnf144a, Rnf182, RP23-432H1.7, Rubcnl, Runx1, S100a7l2, Sack1d, Scn11a, Scn3b, Sdcbp, Serinc5, Serping1, Sertad4, Sertm1, Sh2d4a,
Slc16a12, Slc29a1, Slc45a3, Slc7a3, Smyd3, Snca, Snx7, Socs2, Sox4, St6gal2, Stat5b, Ston2, Stx2, Syk, Synpr, Syt13, Syt5, Syt6, Syt7, Tbc1d16, Th, Tlnrd1, Tmem132e, Tmem164, Tmem200a,
Tmem233, Tmem238l, Tmem45b, Tmem51, Tnfrsf11a, Tox2, Tpd52, Trpc3, Trpc6, Tspan14, Tspan2, Tspan8, Tspo, Tubb2b, Uaca, Ube2ql1, Ugcg, Unc119, Unc13c, Unc13d, Vps4b, Vstm5, Wipf3, Wnt2b, Zfhx4

Study: GSE93394
